Organism: Homo sapiens
Source: Enrichr library LINCS L1000 Chem Pert
Set type: genes differentially expressed after treatment with a drug or compound
Resource: https://clue.io/

Up-regulated or higher (124):
MELK, ATP6V0B, ATP11A, ABLIM1, CLCNKB, ENSA, SND1-IT1, APPBP2, ARID5B, KCND3, BCL2L13, ESR1, CLDN7, NOP14-AS1, CDC20, ARHGEF3, AQP1, KRT84, NRF1, RPS5, CCDC106, DCAF11, DCUN1D4, NABP1, EFR3B,
ATP5F1D, MRPL20, PYY, CNPPD1, JPT2, ENTPD4, IGFBP2, PKIG, CTRL, KIF5B, RHPN1-AS1, KIAA0485, NOX4, NCK2, OR7A5, ABCA5, EIF4E, TAF4, LAP3, PGGT1B, TRPM3, MLN, CTNNAL1, CBX3, ISL1,
AP2B1, POLR1C, AKT1, ANK1, MIA2, ARMC6, EDEM2, LOXL3, PTMA, ART1, TAX1BP1, EPB41L3, GOLGA1, ANXA11, CAMK2B, ACTB, FSTL3, SPAG7, APOE, ARHGEF4, RAP1GAP, NUDT2, PRPH, TSC22D3, IL15,
EPRS1, FAM182B, CDKN2D, GNPAT, CLEC10A, APOOL, ANP32A, ACKR4, FLNA, GTF2H2B, LHCGR, CLU, FOXI1, NPHP4, PRKCH, B4GALT4, ASAH1, WWC2, CALU, CERS4, AGO2, NR4A3, MAP2K5, ARL4A, AKR1C3,
ATXN10, C6orf62, SMYD3, HLF, ALDH18A1, NTHL1, CETN1, CD47, ZNF512B, GGT1, DHRS7, LFNG, DOCK6, SYK, GYPA, PDIA6, CARD8, STAC, BMP7, HEXB, ZNF768, EGF, XBP1, DYRK2

Down-regulated or lower (119):
CPNE1 APAF1 HBB CD47 STAT5B BAD COPB2 ARHGAP33 CLDN9 OXCT1 IFT74 NUS1P3 PROS1 CNIH1 EDRF1 CDK10 GRID2 CD8A CD86 HNRNPH3 ACSBG1 FERMT2 P4HA2 CD84 ARHGEF40
MAPKAPK2 IDH2 DAXX ANKRD27 PPP2R5D CHKA APC2 ANKRD36BP2 ELMO1 AMH GRK3 CEP135 ATXN7L1 H2AZ2 EGFR NPC1 ABHD2 ARHGAP35 BAHD1 ATP5MJ ARHGDIB HROB PRUNE1 HGF CTNNA1
IDH1 AOAH SMNDC1 DEGS1 KRT10 APBA1 CHIC2 DENR RPN1 GPATCH3 PSME2 ARHGEF10 CENPA NIPSNAP1 RECK ITGB5 CROCC LINC00652 HNRNPH2 TIMM17B GPR25 TRAPPC6A CPNE6 AHNAK GMDS
NOSIP COL5A1 ME2 ATP2B1 KARS1 HBS1L VIPAS39 BATF WASF3 ASB1 LSR AGL CORO1A C2CD2 BCKDHB ZMYND11 ERG28 DIMT1 GUCA2B ZC2HC1C COL4A6 GTF2A1 H2AC8 NGRN MYL9
KIAA0509 GRAMD1C EIF4G1 TFDP1 DOC2B PAPPA2 PSMG1 ATP8B2 CDKL5 DSG2 GPR161 AK2 SPINK2 ASAP2 BTN3A1 CR2 AVEN FGFR2 CREBL2

Set: CPC006 VCAP 6H-4-demethoxydaunorubicin hydrochloride (65)-0.08
